# Clk3-Hmga2 Axis Impacts Identity GSE109093 2

Organism: Homo sapiens
Source: Enrichr library RNAseq Automatic GEO Signatures Human
Set type: genes differentially expressed between conditions of a GEO RNA-seq study

Up-regulated or higher (250):
TIMP3 SCPEP1 MCTP2 ZNF706 ASAH1 CD53 PRKAG1 HLF WDFY4 TAFA2 LIF GABARAP MEST SLC2A3 BIN2 CA8 TOX ITGA1 ATXN1 AC010970.2 MMP14 TBCD ITGAM VWA5A LAMC1
BMP2K LOXL3 ST6GALNAC6 TNFSF9 SERPING1 CPAP IL2RG PTGS1 ICAM1 CLCN7 MT-CYB MTRNR2L11 RPL39 NPC2 HLA-B EZR S100A4 CD48 GGT5 SSXP10 TDRD9 CD3D RGS12 CCL3 UGT2B11
TNFRSF14 HCST ATF4 SIPA1L1 MT-ND6 HLA-C RNF213 RENBP PRG2 MYO1C FCGRT EVPL TMSB4X SQSTM1 KLHDC8B GPRC5C SMARCD3 RPL27A NENF C1QTNF4 MTRNR2L1 CSTB RNASET2 IFI6 IFITM3
HPGDS TPSD1 MT-ND3 ADGRA2 CPPED1 MT-CO2 LPXN SELP PROCR KCNH2 AGAP3 PDE1B GNPTG MT-ND5 ADAM28 SFRP5 SREBF1 PSMB8 TYRP1 RANBP17 SORL1 TENT5A IFIT3 RPL13A MTRNR2L12
MT-CO1 TUBA1A ACSM3 RABAC1 CD86 MTRNR2L8 MTSS1 CTSG NKG7 RPL34 NIBAN2 DHRS9 RP11-704M14.2 PRSS57 RAB13 CD4 SH3BGRL3 LY6E CSRNP1 IQGAP3 FBN1 CFH HDC TSPAN4 HLA-E
GLIPR1 RPL24 OGT RNASEK AFDN RAB37 TPSAB1 WASH6P MAFF B2M PLTP SAT1 CD84 NPTX2 NLGN2 MPDU1 ALDH2 IGFBP4 CD63 PXDN CCNL1 CD37 AOC3 LAT FAM117A
SELL SFXN3 HOMER3 BTK HSPG2 MT-CO3 GZMB MAP1LC3B P2RX1 GABRE CAST RPL17 PLA2G6 PRDX5 N4BP2L1 GGT1 NTRK1 RPL18 CXCL8 MLPH S100A6 ALDH1A1 FKBP10 ANGPT2 ARHGAP22
CD70 NFKBIZ RPS14 TNFRSF4 APOBEC3G EMP3 RPS4Y1 GLA NABP1 MT-ND4 BTG2 TPT1 SPARC RPL36A SLC40A1 TNFAIP3 JUN ITM2B GATA1 SNX20 TMEM219 NBPF9 TIMP1 YPEL5 DENND2D
PTPN6 STARD9 SNHG32 HLA-A HMGA2 FRY PPP1R18 TTLL3 GPSM3 CFLAR BAHCC1 GMPR CD34 TPSB2 TPP1 PARP10 PDCD4 DMXL2 BEX3 PGGHG MTRNR2L6 DDX3Y OBSL1 ERGIC1 NFKBIA
ENG CALCOCO1 UBA7 PELO ARID5B HOXA9 ADCY6 PTMS PCK2 RPL27 CXCL2 FCGR2A GP9 TYROBP ETS1 VIM IFITM1 DDAH2 QPRT CSF2RB BMX THBS1 TLE5 CD69 CD52

Down-regulated or lower (250):
AACS, ABCA2, ACOT7, ADGRB1, ADGRG5, AK3, AL513122.2, ALOX5AP, AMOTL1, ANGPT1, ANTXR2, ANXA6, ARHGAP11A, ARPC4, ATP11C, ATP13A2, ATP1A1, AZIN1, B3GALNT1, B4GALT5, BCAT1, BCORL1, BRCA1, BRI3BP, C8orf33,
CAD, CAND1, CANT1, CARD9, CCNA1, CCNA2, CCP110, CDC20, CDC6, CDCA7, CDK1, CEBPA, CHST2, CHTF8, CIP2A, CISH, CITED2, CKB, CLDN5, CLEC11A, CMBL, COCH, COL11A1, COL25A1, COL4A5,
COL5A1, COLGALT1, CORO1A, CSE1L, CTPS1, CTSZ, CYP2S1, DCAF12, DDX46, DHCR24, DHFR, DIAPH1, DUSP6, EFHD2, EIF3CL, ELF4, EMILIN2, ESAM, EZH2, FAM120A, FANCI, FASN, FAT1, FGR, FKBP4,
FKBP5, FOS, GFI1, GLI2, GNB4, GOLM1, GPI, GPR32, GPX7, HACD4, HDHD5, HEG1, HK2, HMGA1, HMGCS1, HNRNPUL2-BSCL2, HOPX, HRH2, HS2ST1, HSP90AA1, HSPA1A, HSPA8, HSPD1, HSPH1, HYOU1,
ID1, IGF2BP1, IGFBP2, IGLL1, IL17RA, IPO5, IRAG2, ITGA4, ITGB1, ITM2A, ITM2C, ITPRIPL1, JPT2, KCNK5, KDM1B, KIAA0930, KIF11, KIF21B, KIF2A, LAPTM4B, LDHA, LETM1, LFNG, LMBR1, LTK,
MCM10, MCM2, MCM4, MCM6, MCM7, ME2, MGAM, MGAT5, MICAL1, MKI67, MLEC, MLH3, MS4A3, MSMO1, MTDH, MTPN, MYBL2, MYC, NAA50, NCAPD3, NCAPG2, NDC1, NETO1, NETO2, NFIC,
NIBAN1, NIN, NOMO3, NPR3, NRXN2, NT5DC2, NTNG2, NUDT19, NUDT21, NUP210, NUP58, ODC1, ORC1, OSBPL5, OSM, OXCT1, PALD1, PC, PFAS, PGK1, PIGS, PITPNM1, PKP4, PLEKHA6, PLK1,
PLXNA2, PM20D2, PPA1, PPAT, PRKDC, PSTPIP1, PTGES3, PTPN11, PTPRCAP, PTPRG, PUM3, PXN, RAB31, RAB7B, RALB, RFWD3, ROGDI, RPUSD3, RRM2, RUNX1, RXFP1, S100A16, SACS, SEL1L3, SELENON,
SF3A1, SF3B3, SLC16A1, SLC19A1, SLC35F2, SLC39A8, SLC46A1, SLC7A1, SLCO4A1, SLCO4C1, SMARCA2, SMARCA5, SMC1A, SMC2, SMC4, SNTB1, SOX4, SPNS2, SPNS3, STAB1, STIP1, SV2A, SYNCRIP, TBC1D4, TCEAL3,
TIMP2, TM7SF3, TMCC2, TMEM97, TMX1, TNPO1, TOP2A, TOR3A, TRERF1, TSLIG3A, TTF2, TTLL12, TXNDC5, U2SURP, UBE3A, UHRF1, URB1, USP1, VKORC1L1, YWHAQ, ZNF516, ZNF544, ZNF644, ZNF772, ZNF93

Study: GSE109093
